Organism: Homo sapiens
Source: Harmonizome dataset LINCS L1000 CMAP Signatures of Differentially Expressed Genes for Small Molecules
Set type: small molecule perturbation
Association: gene-small molecule associations by differential expression of gene following small molecule perturbation
Measurement: gene expression by L1000 assay

Increased expression (56):
PBX1, GPNMB, GSTM3, CADM1, GJA1, MFAP2, MATN2, NUPR1, ID1, ACKR3, TCIM, TKT, EFEMP1, BAMBI, RTN2, NEDD9, ABLIM1, CTSK, SQOR, CDKN1B, XIST, CSNK1D, ACTG2, SLPI, PRKX,
FGFR2, MAOA, UCP2, PAN2, PALLD, CD24, NEBL, ANGPTL2, OLFML2A, STON1, PEG10, TPD52L1, ECH1, CRABP1, ANK3, C14orf132, ASS1, FCGBP, EFNA1, FHL1, C1RL, SNN, HLA-B, FLRT3, FBLN1,
CCL2, ASPN, AQP1, H1-2, SYNE2, SFRP4

Decreased expression (53):
BNIP3, TFRC, G3BP1, NAV3, PDGFC, FOSL1, RIOX2, IER3, SMURF2, INSIG1, FEZ2, VEGFC, PHLDA1, P4HA1, NME1, GRPEL1, PHLDA2, LDLR, STK17A, ELK3, COL9A3, SSR1, MSMO1, ADM, CDH2,
SACS, KDELR2, BDNF, HMGA2, 1060P11.3, HSPA13, FKBP11, CD44, TGM2, CCND1, ABCE1, HS3ST3A1, AK4, DUSP10, PLAGL1, DOCK10, INPP4B, UAP1, FOXD1, PLAT, MOK, GSTO1, SPAG4, THAP11, FABP5,
STC1, SLC16A3, GOLT1B

Gene set: BRD-K20285085_fostamatinib_HA1E_24_h_3.33_um
